# CPC015 A549 24H-vinblastine sulfate-10.0

Organism: Homo sapiens
Source: Enrichr library LINCS L1000 Chem Pert
Set type: genes differentially expressed after treatment with a drug or compound
Resource: https://clue.io/

Up-regulated or higher (36):
BAZ2A, PARM1, VIPAS39, AURKA, CYP3A43, HTR5A, OR2W1, KIF2C, SYK, APOBEC3B, GNL3L, ECEL1, MBNL1, RC3H2, GOSR1, CD36, EIF3G, SH3BP5, MTMR7, DDIT4, ATG12, ATXN7L1, IMPG1, FAM149B1, EPHA3,
FOXG1, OR7C1, FAM234B, OTOF, SNTB2, AP3S2, ARHGAP26, CAT, RPN1, AGL, ARID3B

Down-regulated or lower (85):
- CLN3 (CLN3 lysosomal/endosomal transmembrane protein, battenin)
- KCND2 (potassium voltage-gated channel subfamily D member 2)
- TMEM109 (transmembrane protein 109)
- AKTIP (AKT interacting protein)
- APMAP (adipocyte plasma membrane associated protein)
- CASKIN2 (CASK interacting protein 2)
- SLC25A13 (solute carrier family 25 member 13)
- ADGRG1 (adhesion G protein-coupled receptor G1)
- PPIA (peptidylprolyl isomerase A)
- ANK1 (ankyrin 1)
- MYL9 (myosin light chain 9)
- NALF2 (NALCN channel auxiliary factor 2)
- COPS7B (COP9 signalosome subunit 7B)
- EDA (ectodysplasin A)
- HMOX1 (heme oxygenase 1)
- IGHM (immunoglobulin heavy constant mu)
- PRKCI (protein kinase C iota)
- ANKRD12 (ankyrin repeat domain 12)
- MISP (mitotic spindle positioning)
- ARHGAP33 (Rho GTPase activating protein 33)
- NSUN6 (NOP2/Sun RNA methyltransferase 6)
- CCDC144A (coiled-coil domain containing 144A)
- NPEPL1 (aminopeptidase like 1)
- AKAP13 (A-kinase anchoring protein 13)
- SMC4 (structural maintenance of chromosomes 4)
- ADH5 (alcohol dehydrogenase 5 (class III), chi polypeptide)
- CNOT4 (CCR4-NOT transcription complex subunit 4)
- NR3C1 (nuclear receptor subfamily 3 group C member 1)
- UBE2L6 (ubiquitin conjugating enzyme E2 L6)
- CD63 (CD63 molecule)
- YIPF1 (Yip1 domain family member 1)
- FKBP14 (FKBP prolyl isomerase 14)
- ETF1 (eukaryotic translation termination factor 1)
- AAMDC (adipogenesis associated Mth938 domain containing)
- FAM193B (family with sequence similarity 193 member B)
- NR4A3 (nuclear receptor subfamily 4 group A member 3)
- CSGALNACT2 (chondroitin sulfate N-acetylgalactosaminyltransferase 2)
- ITGB4 (integrin subunit beta 4)
- ABCG1 (ATP binding cassette subfamily G member 1)
- ADAMTS7 (ADAM metallopeptidase with thrombospondin type 1 motif 7)
- PLS1 (plastin 1)
- CMAS (cytidine monophosphate N-acetylneuraminic acid synthetase)
- ERGIC3 (ERGIC and golgi 3)
- GJD2 (gap junction protein delta 2)
- HBB (hemoglobin subunit beta)
- JUN (Jun proto-oncogene, AP-1 transcription factor subunit)
- CD81 (CD81 molecule)
- GNG12 (G protein subunit gamma 12)
- IL22RA1 (interleukin 22 receptor subunit alpha 1)
- RREB1 (ras responsive element binding protein 1)
- JADE2 (jade family PHD finger 2)
- MFNG (MFNG O-fucosylpeptide 3-beta-N-acetylglucosaminyltransferase)
- IL27RA (interleukin 27 receptor subunit alpha)
- LSR (lipolysis stimulated lipoprotein receptor)
- IFI44L (interferon induced protein 44 like)
- PPFIBP2 (PPFIB scaffold protein 2)
- TMCO1 (transmembrane and coiled-coil domains 1)
- DRD1 (dopamine receptor D1)
- PRB1 (proline rich protein BstNI subfamily 1)
- EYA2 (EYA transcriptional coactivator and phosphatase 2)
- TMEM97 (transmembrane protein 97)
- GAR1 (GAR1 ribonucleoprotein)
- ATP1B1 (ATPase Na+/K+ transporting subunit beta 1)
- MBNL2 (muscleblind like splicing regulator 2)
- ZNF132 (zinc finger protein 132)
- HMBS (hydroxymethylbilane synthase)
- COPS8 (COP9 signalosome subunit 8)
- BMAL1 (basic helix-loop-helix ARNT like 1)
- IL6ST (interleukin 6 cytokine family signal transducer)
- GALR2 (galanin receptor 2)
- REEP4 (receptor accessory protein 4)
- MELK (maternal embryonic leucine zipper kinase)
- AUP1 (AUP1 lipid droplet regulating VLDL assembly factor)
- CD3E (CD3 epsilon subunit of T-cell receptor complex)
- PROS1 (protein S)
- RPA1 (replication protein A1)
- ACOX1 (acyl-CoA oxidase 1)
- EP300 (EP300 lysine acetyltransferase)
- MPC1 (mitochondrial pyruvate carrier 1)
- GRB10 (growth factor receptor bound protein 10)
- WNT6 (Wnt family member 6)
- PKLR (pyruvate kinase L/R)
- HLA-DRA (major histocompatibility complex, class II, DR alpha)
- HNRNPA3 (heterogeneous nuclear ribonucleoprotein A3)
- COASY (Coenzyme A synthase)
